Gene set: CPC010 VCAP 24H-resveratrol-10.0
Species: Homo sapiens
Database: Enrichr library LINCS L1000 Chem Pert
Set type: genes differentially expressed after treatment with a drug or compound
Resource: https://clue.io/

Up-regulated or higher (32):
- DMWD (DM1 locus, WD repeat containing)
- SLC14A2 (solute carrier family 14 member 2)
- GJB3 (gap junction protein beta 3)
- CARD10 (caspase recruitment domain family member 10)
- GMNN (geminin DNA replication inhibitor)
- C1orf35 (chromosome 1 open reading frame 35)
- JMJD7 (jumonji domain containing 7)
- RAB11B (RAB11B, member RAS oncogene family)
- FMO2 (flavin containing dimethylaniline monoxygenase 2)
- CD47 (CD47 molecule)
- PAX8 (paired box 8)
- CYP51A1 (cytochrome P450 family 51 subfamily A member 1)
- SMAD3 (SMAD family member 3)
- ABCF3 (ATP binding cassette subfamily F member 3)
- ACTG1 (actin gamma 1)
- CD40 (CD40 molecule)
- HS3ST1 (heparan sulfate-glucosamine 3-sulfotransferase 1)
- ADARB1 (adenosine deaminase RNA specific B1)
- BBIP1 (BBSome interacting protein 1)
- OR10J1 (olfactory receptor family 10 subfamily J member 1)
- LYRM1 (LYR motif containing 1)
- APBA1 (amyloid beta precursor protein binding family A member 1)
- AFF1 (ALF transcription elongation factor 1)
- BEX4 (brain expressed X-linked 4)
- EPOR (erythropoietin receptor)
- APOE (apolipoprotein E)
- CORO1A (coronin 1A)
- BMP10 (bone morphogenetic protein 10)
- CHN2 (chimerin 2)
- ARIH1 (ariadne RBR E3 ubiquitin protein ligase 1)
- C6orf62 (chromosome 6 open reading frame 62)
- ADGRA2 (adhesion G protein-coupled receptor A2)

Down-regulated or lower (15):
AKAP13, ING1, EEF1A2, GYG2, KLF3-AS1, HLA-DRA, ADCY1, BTBD7, KCNK1, HHLA1, DIAPH1, XPNPEP1, BMP7, INF2, ANGPT2
